Organism: Mus musculus
Source: Enrichr library Gene Perturbations from GEO
Set type: genes differentially expressed after knockdown, knockout, mutation or overexpression of the named gene
Resource: http://www.ncbi.nlm.nih.gov/geo/

Up-regulated or higher (236):
Ido1, Asb4, Tcap, Hkdc1, H2ac23, Rarb, Rarres2, Krt80, Kcnh1, Mybpc3, Xrcc1, F630007L15Rik, Ryr1, Ptch2, LOC665506, Igfbpl1, Igtp, Sfi1, Hp, Cited1, Pou3f4, Blnk, Npvf, Myb, Cartpt,
Kazald1, Nxf7, Gpr88, Zfp937, 4833441D16Rik, Tesc, Stk26, Sez6, Zmynd10, Actn2, Ccl27al, Rspo1, Scarb1, Cd4, Melk, Postn, Pclaf, Vwa7, Kif17, Sprr2i, Smg6, Ghrh, Wnt10a, Crybg3, Pou2f1,
Ercc2, Hc, E2f8, Ovol2, Upb1, Phactr1, Pdzph1, Ppp1r1b, Pmepa1, Trib3, Eomes, Arhgap31, Pisd, Saxo4, Gabrg3, Smarcd3, Fam117a, Neu2, Abcc8, Cbr3, Ephb6, LOC381765, Crygn, Lamb3, Tlr9,
Fst, Rap1gap, Crip2, Ces1d, Slc22a3, As3mt, Pisd-ps3, Cyp2a5, Edar, Srgap1, Prima1, Prss3, Gdpd5, Cish, Tsks, Dnajc17, Arid3b, Penk, Nhlh1, Pde7b, 3110053B16Rik, Mcm5, Saa3, Pdyn, Musk,
Spint1, Ano1, Col6a1, Igfbp6, Hspb3, Rasgrp2, Rbp4, C1ra, Rasgrp1, Mki67, Acaa1b, Nemf, Dlk1, Itga5, Rem2, Spata13, Inhba, Crabp1, Prkch, GM10083, Crocc, Tac1, Pomc, Traip, IMAGE:619641,
Gabrd, Fgf3, Ttc16, Cep164, Lncpint, Arg2, C79122, Isl1, Cd7, Stard10, Tnni3, Pdia5, Phex, Ccl21a, Top2a, Dlx5, Ighm, Xlr4c, Rgs11, Eps8l1, Adora2a, Dach1, Fbxo32, Gpr83, Cacng4,
Igsf9, Gal, Syt6, Tsnaxip1, Gdnf, Il11ra3, Doc2g, Dlx6, Gpx6, Ier5, Cwh43, Ngef, Pcp4l1, Abhd11os, Epb41, Tnxb, Kmt5c, Pi16, Trat1, Cdc42ep3, Slc16a3, Col7a1, Epyc, Tbc1d8, Akap8l,
Casq2, Ass1, Foxp2, LOC624295, Adgrd1, St8sia2, Igfbp4, Lmo2, Oprk1, Rasd2, Myl4, Acr, Drd2, N4bp3, 3010003L21Rik, 3110009E18Rik, Racgap1, Dbp, Dmkn, Rgs9, Tex52, Oxt, Thbs4, Cdcp1, Pde10a,
Abhd2, Ca9, Xlr3b, Xkr6, Asb11, Scmh1, Vangl2, Tmem158, Pde1b, Ecel1, Ttll3, Lhx8, Foxo1, Ptprv, Slco5a1, Lsp1, Piwil1, Wdr90, Krt27, Sebox, Foxp1, Pttg1, Ptpn5, Tcf7, Pbk,
Sla2, Pnmt, Snord116, Prss1, Mns1, Sapcd1, Rxrg, Srrm3, Oprd1, Gpr153, Kcna5

Down-regulated or lower (364):
Zfp455, Plekha3, Htr1a, Rspo2, Irx2, Bambi, Tmem100, Gm9757, C1ql3, Spo11, Pam, Tspan12, Slc23a3, Lats1, Ca4, Ptgs2, Tmem87a, Tbata, Tex11, Lhx2, Ear2, Twist2, Lipg, Sox9, Ddc,
Smoc2, Mnd1, Etv1, Pip5k1b, Pf4, B3galt2, Ntng1, Decr2, St3gal4, Epm2aip1, Nhsl1, Btg2, Ndel1, Dmp1, Glra1, Fibin, Nabp1, Dsp, Cnih3, Ch25h, Ca13, Calcb, Popdc3, F2r, Crispld1,
Kl, Gm19980, Lrrn1, Net1, Slamf9, Adrb2, Agtr2, Ntf3, Trpc6, Ifi205, Hbb-b1, Tmco5a, Col22a1, Npy2r, Ifi211, Nmbr, Csf2rb2, Lrg1, F2rl1, Omd, Krt2, Glipr1, Dep1, Adamts1, Glrb,
Cd44, Tex15, Rab32, Moxd1, Gsta4, Il22, Chrna6, Polh, En1, Gstm2, Ebf3, Ptger2, Scel, Napb, Lypd1, Enpep, Plcz1, Cdh1, Rab18, Mas1, Aox4, Tfpi, Rbbp4, Tmtc4, Ptprc,
Sypl2, Pcdh8, Glrx, Vipr2, Gh, Nrp2, AA414903, 4930520O04Rik, Pon1, Foxc1, Tspyl1, Tgfb2, Twist1, Cmbl, Sc5d, Slit2, Itga4, Sh3bgrl2, Pkia, Sfmbt2, Trdn, Ndst3, Efr3a, Nectin3, Ddit4,
Dach2, Rp2, Tbx15, Smpx, Slc29a4, Grp, Sp3, Tifa, Slc47a1, Calml4, Ly96, Asgr1, Synpo2, Prg4, Pja2, Hpcal1, Slc4a5, Thbd, Itm2a, Ptpn20, Tcim, Slc6a12, Smc2, Tal1, Slain1,
Cfh, Col13a1, Pcdh20, Prkcd, Fgl2, Htr3a, S100a10, Sgms1, Enpp1, Gda, Pter, Ptger4, Camk2d, Fn1, Gfap, Tnfsf13, Cacnb2, Sp7, Lcn2, Jun, Capn3, Syn2, Sap30, Tmem35a, Mab21l1,
Ptpro, Htr5b, Svep1, Cdk14, Prkg2, Mindy3, Il13ra2, Trhr, Prps1, Cd36, Heph, Ms4a6c, Ccdc85a, Bdnf, Ptger3, Slc6a15, H2ac25, Serpind1, Frzb, Slc5a4a, Spp1, Dusp6, Adcyap1, Gpc3, Ret,
Tfap2d, Ctla2b, St6galnac5, Gng2, Mpp4, Alox8, Angpt1, Slc6a3, Pkib, Prss16, Glra3, Bhlhe22, Gem, Npr3, Gpc4, Slc30a3, Ptprk, Kctd4, Aldh1a7, Hsd17b2, Casp1, Acot3, Vamp1, Tanc1, Gpbp1l1,
Prl, Itih2, Thbs1, B130024G19Rik, Aldh1a1, Col19a1, Col5a2, Sidt1, Mpdz, Fcgr2b, Wls, Cidea, Apaf1, Casp7, Lum, Aldh1a2, Dpyd, Camk2a, Lratd1, Lct, Cyp2f2, Plscr1, Iyd, Sult1a1, Islr,
Slc4a7, Kit, Il15, Nipsnap3b, Grhl1, Ogn, Dysf, Mtfp1, Ggact, Col4a5, Anxa1, Il1r1, Cpne6, Cabp7, Map4k5, Ube2e3, Sult5a1, Cp, Fgfbp1, Cpd, Gabra2, Ccl6, Lyve1, Plin4, Foxa1,
Efemp1, Mpzl2, F13a1, Hoxc4, Tmem243, Tubb2a-ps2, Ptprg, 3830403N18Rik, Gjb2, Hes7, P2rx5, Prox1, Ro60, Epha6, En2, Ahrr, Cdh9, Serpina3g, Myh8, Cd163, Wfdc2, Tfap2c, Folr2, Mup5, Fmod,
Slc26a4, Nr2f2, Paip1, Calhm5, Kctd9, Cps1, Egfl6, Crabp2, Hspa1b, Txnip, Gata3, Fos, Dlc1, Crlf1, Olfml2b, Cacng7, Vegfd, Hspa1a, Sox11, Neurod1, Hsf2, Tdo2, Sema3e, Mrc1, Lnx2,
Neurod6, Schip1, Nat2, Mgp, Slc7a3, Cebpd, Dcn, Pex5l, Usp22, Wnt5a, Sptssb, Srgn, Foxc2, Tbx18, Htr2c, Ccn3, Syt17, Acvr2a, Cyp26a1, Slc6a13, Pth2r, Nova1, Nr4a2, Defb11, Pola1,
Endod1, Mndal, Krt12, A2m, Rras2, Tspan8, Slc22a6, Cort, Arhgef28, Rsl24d1, Folh1, Gabra3, Ak5, Slc6a4

Gene list: Sirt1 KO mouse GSE28790 sample 70
Study: GSE28790
